# BRD-K88700643

Organism: Homo sapiens
Source: Harmonizome dataset LINCS L1000 CMAP Chemical Perturbation Consensus Signatures
Set type: small molecule perturbation
Association: gene-small molecule associations by differential expression of gene following small molecule perturbation
Measurement: gene expression by L1000 assay

Increased expression (25):
HSD17B10 MVB12B LMO2 EPCIP XIC EVI5 PROM1 CANT1 MAP3K1 TMEM131 VPS37C LYL1 VDAC1 PNPLA4 KCNIP1 ACOX3 CNGA3 GPX7 RNH1 MAST2 TLE1 RUBCNL TDRD7 ADAM10 EPHA7

Decreased expression (28):
HPRT1, CAMSAP2, XIAP, TM9SF3, RPS4Y1, AAK1, EPPIN, CDC25B, SYNDIG1, ENOSF1, MKNK1, FRK, STAT4, SLC35B1, MTPAP, SCN1A, NUCKS1, ADGRV1, NRN1, RBFOX1, DOCK10, SNAI2, LAPTM4B, CPA3, ZNF365,
DOCK4, ANXA10, MAGEC2
